# olaparib_MIA PaCa-2

Organism: Homo sapiens
Source: Harmonizome dataset Tahoe Therapeutics Tahoe 100M Perturbation Atlas
Set type: drug perturbation
Association: gene-drug perturbation associations by differential expression of gene following drug perturbation
Measurement: gene expression by RNA-seq

olaparib perturbation in MIA PaCa-2 cell line (Tahoe Therapeutics)

Increased expression (100):
- PTMA (prothymosin alpha)
- HSP90B1 (heat shock protein 90 beta family member 1)
- NPM1 (nucleophosmin 1)
- HSPA5 (heat shock protein family A (Hsp70) member 5)
- DST (dystonin)
- GBE1 (1,4-alpha-glucan branching enzyme 1)
- CENPF (centromere protein F)
- ZNF292 (zinc finger protein 292)
- HNRNPU (heterogeneous nuclear ribonucleoprotein U)
- RBM39 (RNA binding motif protein 39)
- HNRNPA2B1 (heterogeneous nuclear ribonucleoprotein A2/B1)
- OGA (O-GlcNAcase)
- KDM3A (lysine demethylase 3A)
- DLG1 (discs large MAGUK scaffold protein 1)
- RAI1 (retinoic acid induced 1)
- MT2A (metallothionein 2A)
- EZR (ezrin)
- XPO1 (exportin 1)
- TRIO (trio Rho guanine nucleotide exchange factor)
- FNIP1 (folliculin interacting protein 1)
- YWHAE (tyrosine 3-monooxygenase/tryptophan 5-monooxygenase activation protein epsilon)
- ANKRD11 (ankyrin repeat domain 11)
- GOLGA4 (golgin A4)
- WSB1 (WD repeat and SOCS box containing 1)
- AHNAK (AHNAK nucleoprotein)
- GARS1 (glycyl-tRNA synthetase 1)
- NUCKS1 (nuclear casein kinase and cyclin dependent kinase substrate 1)
- TOP2A (DNA topoisomerase II alpha)
- TRA2A (transformer 2 alpha homolog)
- MKI67 (marker of proliferation Ki-67)
- SPATS2L (spermatogenesis associated serine rich 2 like)
- HNRNPH1 (heterogeneous nuclear ribonucleoprotein H1)
- STAT1 (signal transducer and activator of transcription 1)
- HSP90AB1 (heat shock protein 90 alpha family class B member 1)
- HSPA9 (heat shock protein family A (Hsp70) member 9)
- PPP2R2A (protein phosphatase 2 regulatory subunit Balpha)
- ERC1 (ELKS/RAB6-interacting/CAST family member 1)
- KMT2C (lysine methyltransferase 2C)
- EEF1A1 (eukaryotic translation elongation factor 1 alpha 1)
- DYNC1H1 (dynein cytoplasmic 1 heavy chain 1)
- ERRFI1 (ERBB receptor feedback inhibitor 1)
- EIF3A (eukaryotic translation initiation factor 3 subunit A)
- SRPK2 (SRSF protein kinase 2)
- NAMPT (nicotinamide phosphoribosyltransferase)
- EFNA5 (ephrin A5)
- SPAG9 (sperm associated antigen 9)
- CKAP5 (cytoskeleton associated protein 5)
- CALM2 (calmodulin 2)
- PUM2 (pumilio RNA binding family member 2)
- PRKDC (protein kinase, DNA-activated, catalytic subunit)
- CDK19 (cyclin dependent kinase 19)
- YEATS2 (YEATS domain containing 2)
- TMSB4X (thymosin beta 4 X-linked)
- MATR3 (matrin 3)
- ANLN (anillin, actin binding protein)
- DYRK1A (dual specificity tyrosine phosphorylation regulated kinase 1A)
- SMYD3 (SET and MYND domain containing 3)
- PGK1 (phosphoglycerate kinase 1)
- CANX (calnexin)
- ARRDC3 (arrestin domain containing 3)
- ANXA1 (annexin A1)
- MARCHF6 (membrane associated ring-CH-type finger 6)
- EXOC4 (exocyst complex component 4)
- GIGYF2 (GRB10 interacting GYF protein 2)
- PNISR (PNN interacting serine and arginine rich protein)
- UBR5 (ubiquitin protein ligase E3 component n-recognin 5)
- SETD5 (SET domain containing 5)
- EPRS1 (glutamyl-prolyl-tRNA synthetase 1)
- TAF15 (TATA-box binding protein associated factor 15)
- PHIP (PHIP subunit of CUL4-Ring ligase complex)
- SEPTIN7 (septin 7)
- RPL37A (ribosomal protein L37a)
- KIF5B (kinesin family member 5B)
- PTBP2 (polypyrimidine tract binding protein 2)
- SMC4 (structural maintenance of chromosomes 4)
- RNF145 (ring finger protein 145)
- HMGB2 (high mobility group box 2)
- LUC7L3 (LUC7 like 3 pre-mRNA splicing factor)
- ANKRD36 (ankyrin repeat domain 36)
- PRRC2C (proline rich coiled-coil 2C)
- AP3B1 (adaptor related protein complex 3 subunit beta 1)
- CAMTA1 (calmodulin binding transcription activator 1)
- ZFAND3 (zinc finger AN1-type containing 3)
- CFDP1 (chromatin remodeling protein CFDP1)
- TPX2 (TPX2 microtubule nucleation factor)
- ARL6IP1 (ARL6 interacting reticulophagy regulator 1)
- SMG1 (SMG1 nonsense mediated mRNA decay associated PI3K related kinase)
- UACA (uveal autoantigen with coiled-coil domains and ankyrin repeats)
- RTN4 (reticulon 4)
- STAG2 (STAG2 cohesin complex component)
- BRWD1 (bromodomain and WD repeat domain containing 1)
- RPS8 (ribosomal protein S8)
- HIVEP3 (HIVEP zinc finger 3)
- BIRC2 (baculoviral IAP repeat containing 2)
- SBF2 (SET binding factor 2)
- P4HA1 (prolyl 4-hydroxylase subunit alpha 1)
- QKI (QKI, KH domain containing RNA binding)
- CALR (calreticulin)
- ZNF148 (zinc finger protein 148)
- FXR1 (FMR1 autosomal homolog 1)

Decreased expression (100):
- PSD3 (pleckstrin and Sec7 domain containing 3)
- GAPDH (glyceraldehyde-3-phosphate dehydrogenase)
- EGR1 (early growth response 1)
- PHLDA1 (pleckstrin homology like domain family A member 1)
- SLC4A7 (solute carrier family 4 member 7)
- POTEF (POTE ankyrin domain family member F)
- HMGA1 (high mobility group AT-hook 1)
- TP63 (tumor protein p63)
- FTH1 (ferritin heavy chain 1)
- VIM (vimentin)
- CD44 (CD44 molecule (IN blood group))
- PDE10A (phosphodiesterase 10A)
- WWTR1 (WW domain containing transcription regulator 1)
- CMIP (c-Maf inducing protein)
- NFAT5 (nuclear factor of activated T cells 5)
- SCD (stearoyl-CoA desaturase)
- DNER (delta/notch like EGF repeat containing)
- RUNX1 (RUNX family transcription factor 1)
- TM4SF1 (transmembrane 4 L six family member 1)
- ZDHHC14 (zDHHC palmitoyltransferase 14)
- CAPRIN2 (caprin family member 2)
- LOC112694756 (uncharaterized LOC112694756)
- TNFRSF6B (TNF receptor superfamily member 6b)
- ZBTB38 (zinc finger and BTB domain containing 38)
- TGM2 (transglutaminase 2)
- IMMP2L (inner mitochondrial membrane peptidase subunit 2)
- SERPINA3 (serpin family A member 3)
- ITPR3 (inositol 1,4,5-trisphosphate receptor type 3)
- RAB7A (RAB7A, member RAS oncogene family)
- ZFP36L1 (ZFP36 like 1 zinc finger CCCH-type)
- PODXL (podocalyxin like)
- IL1RAPL1 (interleukin 1 receptor accessory protein like 1)
- RAP2B (RAP2B, member of RAS oncogene family)
- PYGL (glycogen phosphorylase L)
- TFPI (tissue factor pathway inhibitor)
- ACTG1 (actin gamma 1)
- SLCO4A1 (solute carrier organic anion transporter family member 4A1)
- TSC22D1 (TSC22 domain family member 1)
- NEK10 (NIMA related kinase 10)
- MYC (MYC proto-oncogene, bHLH transcription factor)
- SHC1 (SHC adaptor protein 1)
- NPAS2 (neuronal PAS domain protein 2)
- SDCCAG8 (SHH signaling and ciliogenesis regulator SDCCAG8)
- RAPH1 (Ras association (RalGDS/AF-6) and pleckstrin homology domains 1)
- THSD4 (thrombospondin type 1 domain containing 4)
- RAB27B (RAB27B, member RAS oncogene family)
- SPRY4 (sprouty RTK signaling antagonist 4)
- PLSCR1 (phospholipid scramblase 1)
- EEF2 (eukaryotic translation elongation factor 2)
- ZMIZ1 (zinc finger MIZ-type containing 1)
- SMURF2 (SMAD specific E3 ubiquitin protein ligase 2)
- PCDH1 (protocadherin 1)
- RASSF8 (Ras association domain family member 8)
- HOMER1 (homer scaffold protein 1)
- ZSWIM6 (zinc finger SWIM-type containing 6)
- HELZ2 (helicase with zinc finger 2)
- LOC102724023 (glutamine amidotransferase class 1 domain containing 3B)
- CFAP299 (cilia and flagella associated protein 299)
- NT5E (5'-nucleotidase ecto)
- CITED2 (Cbp/p300 interacting transactivator with ED-rich tail 2)
- ATP2B4 (ATPase plasma membrane Ca2+ transporting 4)
- HSPG2 (heparan sulfate proteoglycan 2)
- JUN (Jun proto-oncogene, AP-1 transcription factor subunit)
- PTPN12 (protein tyrosine phosphatase non-receptor type 12)
- SEMA3A (semaphorin 3A)
- CCDC190 (coiled-coil domain containing 190)
- SGMS2 (sphingomyelin synthase 2)
- CADM2 (cell adhesion molecule 2)
- TAPBP (TAP binding protein)
- SGK1 (serum/glucocorticoid regulated kinase 1)
- ATN1 (atrophin 1)
- SOX9 (SRY-box transcription factor 9)
- SRGAP1 (SLIT-ROBO Rho GTPase activating protein 1)
- ECE1 (endothelin converting enzyme 1)
- CXCL8 (C-X-C motif chemokine ligand 8)
- CAPN2 (calpain 2)
- ITGA3 (integrin subunit alpha 3)
- NTSR1 (neurotensin receptor 1)
- UBA1 (ubiquitin like modifier activating enzyme 1)
- PRG2 (proteoglycan 2, pro eosinophil major basic protein)
- PRRC2B (proline rich coiled-coil 2B)
- WDR27 (WD repeat domain 27)
- AGRN (agrin)
- MYADM (myeloid associated differentiation marker)
- FERMT1 (FERM domain containing kindlin 1)
- PIEZO1 (piezo type mechanosensitive ion channel component 1 (Er blood group))
- CDCP1 (CUB domain containing protein 1)
- ITGB4 (integrin subunit beta 4)
- CD68 (CD68 molecule)
- BICD1 (BICD cargo adaptor 1)
- SDK1 (sidekick cell adhesion molecule 1)
- FOSL1 (FOS like 1, AP-1 transcription factor subunit)
- SP100 (SP100 nuclear body protein)
- RGS4 (regulator of G protein signaling 4)
- ANTXR2 (ANTXR cell adhesion molecule 2)
- HBEGF (heparin binding EGF like growth factor)
- ARHGAP5 (Rho GTPase activating protein 5)
- OSMR (oncostatin M receptor)
- ERCC1 (ERCC excision repair 1, endonuclease non-catalytic subunit)
- INTS6 (integrator complex subunit 6)
